Gene list: NDFIP1
Organism: Homo sapiens
Source: Harmonizome dataset CM4AI KOLF21J CRISPRi Gene Perturbation Atlas
Set type: gene perturbation
Association: gene-gene perturbation associations by differential expression of gene A following perturbation of gene B
Measurement: gene expression by RNA-seq
Nedd4 family interacting protein 1. The protein encoded by this gene belongs to a small group of evolutionarily conserved proteins with three transmembrane domains. It is a potential target for ubiquitination by the Nedd4 family of proteins. This protein is thought to be part of a family of integral Golgi membrane proteins. [provided by RefSeq, Jul 2008] (NCBI Entrez Gene Database, 80762)

Increased expression (275):
NTRK1, TM4SF1, OSGIN1, NCF1, SH2D6, AADACL3, CORT, RCSD1, BMP8B, FAM90A1, DMRTC1B, FNDC7, PRODH2, RAX, FGL1, TPBGL, TMEM212, COX4I2, FOLR1, AGTR1, NR1H4, CDH5, SLC26A1, IGFL3, HCRTR1,
NXPH4, MUSK, ADH1B, DIRAS2, SP5, SPN, HMX3, MPP4, ITIH4, KCNU1, HIC1, STAP1, OR6J1, TLDC2, ALDH8A1, ASGR2, BMP3, PRDM13, GPR26, GPR22, STRA8, CXCL2, UBA7, PDIA2, CELA1,
FAM229B, COPZ2, S100A5, WNT8B, CCDC87, ACR, SPATA31H1, SQOR, H2BC1, DEFB108B, ELFN2, HTATSF1, DDC, PCDHGA9, AVPR1A, TMIGD1, RPS2, MYL10, ALPG, ASDURF, TMEM275, FAM240C, KIF1C-AS1, CIMAP1D, C17orf113,
SMIM45, ACP4, TEX13C, GARIN6, DUSP29, MINAR2, ANKRD40CL, LRRN4CL, PCDHGC5, ASIC2, CLDN9, DEFB1, GGTLC3, GGT6, PEX1, MTNR1B, KLHL30, PCDHA5, CAPN14, ELAVL4, LBHD1, ERVFRD-1, LRIT1, APOBEC4, ASIC3,
PTH, BARX1, TACR2, CELA2A, NR0B1, GLIPR1L2, S100G, CDK5R2, MYOC, PRR18, PLCXD3, ESAM, BTNL8, AQP7, CRYBB2, CXCR5, GCOM1, GET4, RTBDN, C2orf66, GOLGA6B, RPL3, SERINC4, KCNS2, EFCAB3,
POF1B, ZP1, C17orf107, MYF6, AKR1B15, RSAD2, ARHGAP23, SMKR1, SLC13A5, DNAH12, CEBPE, AMIGO1, C11orf16, AKNAD1, NTN5, DAPL1, PGR, SLC38A3, CSF1R, LRRC25, ABLIM3, PCSK2, ADRA2A, SRD5A2, BHLHA15,
B4GALNT1, FBXO40, THBD, NPBWR1, CCDC154, ALDH3B1, TRIM50, ENTPD8, PCDHGA3, FOXE3, ITGAL, SERPINA5, CLEC18C, COL17A1, CFI, TBC1D26, TTC36, ALLC, RUFY4, PIK3R6, NAT16, TMEM86A, CYP2C19, FGF16, ACKR2,
LPAR5, FRMPD1, SDSL, ALOX5AP, OR5A1, CD34, KRT13, IRX1, NRGN, ASCL2, LANCL3, PADI4, ZMYND10, PRSS22, RABL2B, RHOC, CASP7, KLRG1, PLEC, EHBP1L1, RMI1, SHISA7, ZNF169, C19orf33, XPNPEP1,
ATP4A, TMEM121B, PDCD7, SREBF2, GDAP1L1, NUCB2, IDO2, RPL13, FGF8, SNX32, SLA2, LIMS2, CCR9, TGM1, WEE2, KCNE5, CCDC181, RLF, RPL35A, GPSM1, GPAM, GARNL3, UPK3BL1, CENPI, IER5L,
KBTBD6, AIFM1, LYSET, TCP1, CYP19A1, EPB41L4B, APOE, CDA, SYNJ1, LPCAT3, AKR1E2, FTH1, THY1, ATP5MC2, VPS16, CCS, RAB33A, ZXDC, NSL1, IGFBP2, CCDC171, POLR3A, SSR3, NOTCH2NLA, SEMA3E,
GNAZ, FNDC10, PCBP4, NCOA7, NDUFA9, NDUFS8, TMEM38A, H2BC7, PMFBP1, ART5, DCTPP1, MBD5, CXorf38, RPS5, ZNF251, OSTF1, TRIAP1, FHIP2A, HEATR6, H3C8, ARPC5, MCM2, CDCA7L, GAPDH, SELENON

Decreased expression (164):
RSPH1, TMEM171, RRAD, NPAS3, SP100, ACSM1, PDGFRL, PRSS53, AKR1C2, PAG1, P2RX7, SRGAP2C, LRRTM2, SLC46A3, HTR7, MYT1L, TSKS, FES, MAGED4, GRM2, NRSN1, WASF1, NFAM1, SHISA3, ADAM20,
CPB2, ADAM33, GJB3, EVI5L, LRRC38, NDFIP1, DISP2, MAPK8IP2, NDRG1, USH1G, SYT3, SYNPO, IL15, BHLHE41, GPN1, SHROOM1, CYP27A1, KCNV1, TRIM7, ADGRG3, LAT, AVPR1B, CCDC177, CRACD, SLC22A2,
CFAP65, SHPRH, ZNF597, PIH1D2, CXCR2, KBTBD12, KLHL31, ZNF624, ARR3, SVEP1, POLR2J2, COX6A2, DRD3, CCR6, SGK1, PCDHGA5, ANO7, MRPL47, VPS13A, LCTL, CDYL2, SMARCAD1, ATF4, ZNF765, EMC3,
RASD2, ARHGEF38, TMEM132B, DIXDC1, MYB, TLL1, USP47, HIVEP1, UBE2E2, GAB2, FTSJ1, RPTOR, ZBTB2, PTTG1IP, C2CD4C, HAGH, NDUFA5, PLN, GLIPR1, TBC1D10A, SLF2, DDX46, ZBBX, POT1, FPGS,
CASP3, PRXL2A, ALCAM, CTPS2, ZNF764, ARHGAP31, SLC44A4, DRD4, SPATA32, KASH5, ZNF66, GARRE1, MSH4, CFAP210, TRMO, OTUB1, NASP, TFG, PPP2R5C, BLZF1, TET3, CCBE1, CXXC4, TPRA1, SPAG17,
PCED1B, PRRG3, PIK3CA, SLC9A5, NMI, PLEKHA8, CTDNEP1, DMKN, FBXW8, SON, TRIO, TWNK, RTN4RL2, ITPR2, TRMT9B, AHSA1, POLG, CDC40, SIPA1, TEX14, TEKT3, LZTS2, H2AZ2, ZNF628, COL23A1,
TBX19, AGPS, FAS, MTCL1, CCDC180, METRN, MOCS3, ZBTB35, DHDDS, TMEM63C, ZNF581, CP, NDUFB4, KLHL13
